LJP005 HEPG2 24H-GDC-0980-0.37
Homo sapiens, Enrichr library LINCS L1000 Chem Pert

Set type: genes differentially expressed after treatment with a drug or compound
Resource: https://clue.io/

Up-regulated or higher (51):
ABCC3, AGTR1, AKR1C1, AKR1C2, ALDH5A1, ANG, ARID5B, BDH1, CCN2, CFB, CFH, CLEC11A, CP, DAB2, DUSP6, EDN1, ELF3, EPAS1, ERBB3, FAM114A1, FAXDC2, FGB, FGG, FGL1, FOXO4,
GPR137B, H1-0, HSD17B11, IGFBP1, IL7R, ITGB5, KLF6, LEPR, LGALS8, MET, MGLL, NPDC1, NRP1, NT5E, PLSCR1, PLSCR4, RBKS, RBP4, RNASE4, TGFBR2, TM4SF1, TMC5, TNFSF10, TNS3, TOX3,
TWF2

Down-regulated or lower (55):
- ACAT2 (acetyl-CoA acetyltransferase 2)
- ACKR3 (atypical chemokine receptor 3)
- ADM (adrenomedullin)
- BIRC5 (baculoviral IAP repeat containing 5)
- CA2 (carbonic anhydrase 2)
- CCNA2 (cyclin A2)
- CD24 (CD24 molecule)
- CDC25A (cell division cycle 25A)
- CEP15 (centrosomal protein 15)
- CETN2 (centrin 2)
- CHI3L2 (chitinase 3 like 2)
- CKS2 (CDC28 protein kinase regulatory subunit 2)
- COL1A1 (collagen type I alpha 1 chain)
- COL1A2 (collagen type I alpha 2 chain)
- COL3A1 (collagen type III alpha 1 chain)
- CTSV (cathepsin V)
- DBF4 (DBF4-CDC7 kinase regulatory subunit)
- DDIT4 (DNA damage inducible transcript 4)
- DHCR7 (7-dehydrocholesterol reductase)
- DPYSL3 (dihydropyrimidinase like 3)
- DYNLT1 (dynein light chain Tctex-type 1)
- FABP5 (fatty acid binding protein 5)
- FEN1 (flap structure-specific endonuclease 1)
- GAL (galanin and GMAP prepropeptide)
- GALNT3 (polypeptide N-acetylgalactosaminyltransferase 3)
- GINS1 (GINS complex subunit 1)
- GINS2 (GINS complex subunit 2)
- GJA1 (gap junction protein alpha 1)
- GPM6B (glycoprotein M6B)
- GUCY1A1 (guanylate cyclase 1 soluble subunit alpha 1)
- HAT1 (histone acetyltransferase 1)
- HILPDA (hypoxia inducible lipid droplet associated)
- HMGCS1 (3-hydroxy-3-methylglutaryl-CoA synthase 1)
- HMOX1 (heme oxygenase 1)
- HOPX (HOP homeobox)
- HSPA14 (heat shock protein family A (Hsp70) member 14)
- IDI1 (isopentenyl-diphosphate delta isomerase 1)
- IL13RA2 (interleukin 13 receptor subunit alpha 2)
- LTF (lactotransferrin)
- LUM (lumican)
- MAP7 (microtubule associated protein 7)
- MCM10 (minichromosome maintenance 10 replication initiation factor)
- MCM6 (minichromosome maintenance complex component 6)
- MSMO1 (methylsterol monooxygenase 1)
- ODC1 (ornithine decarboxylase 1)
- PLBD1 (phospholipase B domain containing 1)
- RFC5 (replication factor C subunit 5)
- S100A10 (S100 calcium binding protein A10)
- S100A2 (S100 calcium binding protein A2)
- S100A8 (S100 calcium binding protein A8)
- SCD (stearoyl-CoA desaturase)
- SELL (selectin L)
- SFN (stratifin)
- TNC (tenascin C)
- ZWINT (ZW10 interacting kinetochore protein)
